Organism: Homo sapiens
Source: ChEA3 benchmark signatures
Content: genes that go up after a single transcription factor is knocked out, knocked down or overexpressed (GEO study)

Genes (255):
TXLNG, TMOD3, SMC3, GTF2H1, PPP4R3A, PRP4K, WDR44, TLN1, TRIO, PSRC1, CPA4, PPAT, TMA16, RBBP5, PKD1P1, WASF1, METTL16, METTL4, TCERG1, SS18L1, RBP1, TAF5L, ANKH, DHX9, PAK1IP1,
NUP153, DENND4A, PIP5K1A, CDCA8, INPP4B, DDX3X, UPF3B, SEC24B, PUS7, SLCO1B3, GIGYF2, CCNJ, RASGRP1, YOD1, RPAP3, MEX3D, CLK1, NBPF20, PRR16, DNAJC2, IL11, KRT14, CBFB, USP10, CRLF3,
EYA4, FAM193A, CREBZF, SIRT1, RPIA, SLC67A2, SNHG3, DDAH1, OPN3, NAA15, QTRT2, CNN3, MTCL1, YAF2, DSP, CEP83, PPRC1, NCK1, GOLGA8B, TAF1A, MYC, FN1, REXO4, REV1, TUBD1,
CDK8, ENTPD7, THBS1, DDX52, BAZ1A, DFFB, TRPS1, NDUFAF4, NPIPA1, NEK7, ASXL1, DNAAF2, SACM1L, ASPM, FGF2, ZFX, TNFAIP6, MAX, NUP42, CD2AP, TASOR2, GFOD1, NLK, BCAR3, TVP23B,
KCTD3, AHCTF1, PUM2, TTK, CLK4, TGFB2, WDR43, LUC7L3, SOS1, KIFC1, SLC7A6, CNN1, MFHAS1, SIX2, SIAH2, CCNF, USP32P2, KPNA4, CENPA, ZFY, TAF5, SNAPC1, PSAT1, KMT5A, SPOP,
EFR3A, PEX5, CRKL, PLCB4, PID1, MEX3C, BICD2, HNRNPH1, MAP4K3, MTHFD2, THAP11, TLR4, RCC1, AKAP8, SLC22A5, CLDN1, TNFSF9, GPSM2, KDM4A, WASL, GAPVD1, ZBTB24, ARHGAP12, RSBN1, OLR1,
TRIM23, NCOA6, PPWD1, ALKBH1, VPS54, LGR5, VLDLR, NUP98, HERC2P9, DCUN1D4, PRRG1, MRPL19, LARP6, IGF2BP2, ANKRD1, CCDC88C, ORC6, KLF5, POLG2, MEIS2, ANKRD10, BMAL1, TGIF2, CEP170, SULT1E1,
F3, ARHGAP19, KIF23, KIF18B, TBC1D9, EIF4E, RBM25, ZBTB11, TRAF5, CTH, EGLN1, ZNF232, MAML1, SLC12A8, RCOR1, TET3, BRD1, TES, URB2, SLC38A2, FCHSD2, GLS, TSPAN14, USP24, INPP1,
NAA40, SACS, PUS1, BRIP1, GATAD2A, POLR3E, HHEX, OGT, DEPDC1, PIP4K2B, RNF111, RABEP1, RNF146, NOP2, CBLL1, CDK9, BAG4, RRS1, EDEM3, PTBP3, AGO2, UTP20, AP1AR, CHD1, SLC7A11,
PRPF38B, ARL6IP1, IL15, ATP2B1, MTPAP, NREP, GLRB, FHOD3, TOGARAM1, KHDC4, WWC1, LUC7L, LMO4, SLC35F2, MORC3, RNF4, SLF2, SLTM, LMNB1, AUTS2, SLC25A44, MAP4K5, FBXW11, PAXIP1, PGGT1B,
HIRA, NID2, TENT4A, ZNF202, UPF2

Experiment: HSF1 KD HUMAN GSE3697 CREEDSID GENE 784 UP
